Gene list: BRD-K04833372_GSK-1904529A_HME1_3_h_3.33_um
Species: Homo sapiens
Database: Harmonizome dataset LINCS L1000 CMAP Signatures of Differentially Expressed Genes for Small Molecules
Set type: small molecule perturbation
Association: gene-small molecule associations by differential expression of gene following small molecule perturbation
Measurement: gene expression by L1000 assay

Increased expression (56):
- 1060P11.3
- ABHD4 (abhydrolase domain containing 4, N-acyl phospholipase B)
- ADD3 (adducin 3)
- AQP3 (aquaporin 3 (Gill blood group))
- ARHGEF3 (Rho guanine nucleotide exchange factor 3)
- BMP4 (bone morphogenetic protein 4)
- BRD8 (bromodomain containing 8)
- C1QB (complement C1q B chain)
- C1R (complement C1r)
- C7 (complement C7)
- CCNG2 (cyclin G2)
- CD163 (CD163 molecule)
- CDKN1B (cyclin dependent kinase inhibitor 1B)
- CFD (complement factor D)
- CFI (complement factor I)
- CTDSP2 (CTD small phosphatase 2)
- CTH (cystathionine gamma-lyase)
- DCN (decorin)
- DEPP1 (DEPP autophagy regulator 1)
- DPP4 (dipeptidyl peptidase 4)
- DUSP1 (dual specificity phosphatase 1)
- EFNA1 (ephrin A1)
- ETV1 (ETS variant transcription factor 1)
- FBLN1 (fibulin 1)
- FGG (fibrinogen gamma chain)
- FZD7 (frizzled class receptor 7)
- GBP2 (guanylate binding protein 2)
- HBP1 (HMG-box transcription factor 1)
- HOXA5 (homeobox A5)
- IGF2BP3 (insulin like growth factor 2 mRNA binding protein 3)
- IRS2 (insulin receptor substrate 2)
- ITPR2 (inositol 1,4,5-trisphosphate receptor type 2)
- KDM3A (lysine demethylase 3A)
- MAN1A1 (mannosidase alpha class 1A member 1)
- MAOA (monoamine oxidase A)
- NEDD9 (neural precursor cell expressed, developmentally down-regulated 9)
- NELL2 (neural EGFL like 2)
- PDCD4 (programmed cell death 4)
- PLA2G2A (phospholipase A2 group IIA)
- PLAAT4 (phospholipase A and acyltransferase 4)
- PLAT (plasminogen activator, tissue type)
- PLCB1 (phospholipase C beta 1)
- PRKCH (protein kinase C eta)
- PTN (pleiotrophin)
- RARRES1 (retinoic acid receptor responder 1)
- SAT1 (spermidine/spermine N1-acetyltransferase 1)
- SERPINA1 (serpin family A member 1)
- SLC7A7 (solute carrier family 7 member 7)
- STOM (stomatin)
- TFPI (tissue factor pathway inhibitor)
- TMT1A (thiol methyltransferase 1A)
- TNFSF10 (TNF superfamily member 10)
- TSC22D3 (TSC22 domain family member 3)
- USP6NL (USP6 N-terminal like)
- VAMP5 (vesicle associated membrane protein 5)
- VSIG4 (V-set and immunoglobulin domain containing 4)

Decreased expression (34):
ADAMTS1 ADO AK1 CCNE2 CD24 CDC20 CDC25A CLDN3 CRABP1 DARS1 DDX21 DDX3Y IL1B JMJD6 MAT2A MYBL1 NETO2 NQO1 PER2 PHLDA1 PHLDA2 PNN PPIF PROM1 PTGS2
RAD51C RRS1 SCGB2A1 SERPINB2 SERPINB3 SFRP1 SPRR1A TFF3 VCAN
